# CPC006 PL21 6H-bms-536924-11.1

Organism: Homo sapiens
Source: Enrichr library LINCS L1000 Chem Pert
Set type: genes differentially expressed after treatment with a drug or compound
Resource: https://clue.io/

Up-regulated or higher (62):
DKFZP434A062 CDC14B ARFGAP1 CAPRIN1 IL6ST FUT9 ARHGDIA EPHA3 TAPBPL TBC1D1 CHML HUNK ST3GAL6 URI1 KDM5B LOXL1 SATB1 CLEC4A CCNC ADAR CAPN10 EI24 NR2F6 DAXX RARB
BTBD3 KAT7 ENPP1 ARG2 CASKIN2 EPHX2 CA14 EP300 EHBP1 CIB2 RELB LMO4 NOX1 CCDC81 COPS7B FZD1 AKAP8 CCDC85B AGL HNRNPL ITGB3 PMPCA DMPK NOP14-AS1 FCGR2A
KDM4B PNLIPRP2 PAGR1 PIGV FAM234B ERBB3 GORASP2 KYAT3 PIP4K2A NPBWR2 CLN3 WASHC3

Down-regulated or lower (56):
- ACAA1 (acetyl-CoA acyltransferase 1)
- ADCY2 (adenylate cyclase 2)
- ADO (2-aminoethanethiol dioxygenase)
- AKR1B1 (aldo-keto reductase family 1 member B)
- ALDH3B1 (aldehyde dehydrogenase 3 family member B1)
- ALX3 (ALX homeobox 3)
- APBB2 (amyloid beta precursor protein binding family B member 2)
- ARHGAP35 (Rho GTPase activating protein 35)
- ARL6IP4 (ARF like GTPase 6 interacting protein 4)
- ATXN7L1 (ataxin 7 like 1)
- BATF (basic leucine zipper ATF-like transcription factor)
- BRCA2 (BRCA2 DNA repair associated)
- CBFA2T2 (CBFA2/RUNX1 partner transcriptional co-repressor 2)
- CCR9 (C-C motif chemokine receptor 9)
- CD84 (CD84 molecule)
- CD8A (CD8 subunit alpha)
- CDK1 (cyclin dependent kinase 1)
- CDK10 (cyclin dependent kinase 10)
- CEACAM5 (CEA cell adhesion molecule 5)
- CNPPD1 (cyclin Pas1/PHO80 domain containing 1)
- COBLL1 (cordon-bleu WH2 repeat protein like 1)
- COMT (catechol-O-methyltransferase)
- CPNE1 (copine 1)
- CPNE6 (copine 6)
- CYP1A1 (cytochrome P450 family 1 subfamily A member 1)
- CYP2R1 (cytochrome P450 family 2 subfamily R member 1)
- DDX3Y (DEAD-box helicase 3 Y-linked)
- DHRS2 (dehydrogenase/reductase 2)
- DNAJB1 (DnaJ heat shock protein family (Hsp40) member B1)
- DOCK9 (dedicator of cytokinesis 9)
- DSG2 (desmoglein 2)
- ECEL1 (endothelin converting enzyme like 1)
- EED (embryonic ectoderm development)
- ETV1 (ETS variant transcription factor 1)
- FGFR2 (fibroblast growth factor receptor 2)
- GNAS (GNAS complex locus)
- GYG2 (glycogenin 2)
- HEMK1 (HemK methyltransferase 1, mitochondrial release factors N(5)-glutamine)
- HLA-B (major histocompatibility complex, class I, B)
- HTR3A (5-hydroxytryptamine receptor 3A)
- HTR5A (5-hydroxytryptamine receptor 5A)
- IGHM (immunoglobulin heavy constant mu)
- IL1R1 (interleukin 1 receptor type 1)
- INAVA (innate immunity activator)
- NAXD (NAD(P)HX dehydratase)
- NCK2 (NCK adaptor protein 2)
- PAPPA2 (pappalysin 2)
- PRB1 (proline rich protein BstNI subfamily 1)
- PTK2 (protein tyrosine kinase 2)
- RAI14 (retinoic acid induced 14)
- RXYLT1 (ribitol xylosyltransferase 1)
- SH3BP5 (SH3 domain binding protein 5)
- SMNDC1 (survival motor neuron domain containing 1)
- SPP1 (secreted phosphoprotein 1)
- TNIP1 (TNFAIP3 interacting protein 1)
- TP53BP2 (tumor protein p53 binding protein 2)
